Organism: Rattus norvegicus
Source: Enrichr library DrugMatrix
Set type: genes differentially expressed in rat or human cells and tissues after a compound
Resource: https://ntp.niehs.nih.gov/drugmatrix/

Up-regulated or higher (292):
Abhd14b, Acsm2, Adamts9, Adh1c, Adora3, Agxt2, Ahcy, Ak4, Akap12, Ammecr1l, Araf, Arf4, Arhgef7, Atp1b1, Atp1b3, Atp2b1, Atp5f1c, Atp5f1d, Atp6v1c1, Baat, Bgn, Bzw1, C17h6orf62-ps1, C1qb, C1qc,
Ca2, Canx, Cavin1, Cblb, Ccn2, Ccng1, Ccni, Cd63, Cdc50a, Cdh1, Cdkn1a, Cfl1, Ciapin1, Cipc, Cisd1, Clcn1, Cldn3, Cldn7, Col12a1, Col4a1, Col5a1, Col6a3, Cops9, Cox5a, Cp,
Cpeb4, Cpq, Cpt1a, Crem, Csrp1, Ctsd, Ctsh, Ctss, Cxcl10, Cyp4a8, Dab2ip, Dao, Dapk1, Dazap1, Dcxr, Ddc, Degs1, Dennd5a, Dio1, Dnajb9, Dpp7, Dsp, Dstn, Dus1l, Dusp2,
Dusp7, Ednrb, Egf, Egln1, Ei24, Eif2s2, Eif4a1, Eif5, Eln, Emc3, Epb41l5, Epcam, Ephx2, Eps8, Etf1, Ethe1, Etnk1, Fhl1, Fkbp5, Flna, Folr1, Fth1, Furin, Gamt, Gatm,
Gc, Gclm, Gdf15, Get4, Ghdc, Gldc, Glmp, Glod5, Gpx3, Grem1, Grhpr, Gstt3, Guk1, Hao2, Herpud1, Hipk1, Hmga2, Hmgn1, Hnrnpa1, Hopx, Hspa5, Hspbap1, Idh3g, Ifngr1, Igfbp3,
Igsf11, Immt, Inhbe, Ip6k2, Isg20l1, Itgb1, Itprid2, Ivns1abp, Jade1, Kcna2, Kiaa1191, Klf9, Kmt2b, Kti12, Lama1, Laptm4b, Ldha, Lmcd1, LOC103690178, LOC120101643, LOC120102456, Lrpap1, Lrrfip1, Macroh2a1, Mag,
Mcl1, Med1, Mgst1, Mmp11, Mrps5, Msrb1, Myh9, Nat8f3, Ndel1, Ndrg1, Ndufb11, Ndufs7, Nedd4, Nedd4l, Nfe2l2, Ninj1, Nlgn2, Nptxr, Olig1, P4hb, Pabir1, Pax8, Pbld1, Pcbp1, Pck1,
Pdk2, Pdlim5, Pecr, Peds1, Per1, Perp, Pgap6, Plac8, Plat, Plbd2, Plcg1, Plekha1, Plekhb2, Pmpca, Pnpla2, Popdc2, Ppcs, Ppfia4, Ppp2ca, Ppp2r1b, Ppp3r1, Psat1, Psma1, Psmd11, Psmd3,
Ptpa, Pttg1ip, Pxmp4, Rab11b, Rab5if, Rack1, Rad23b, Rapgef5, Rarres2, Resf1, Retsat, Rhoa, Rin2, Rnf10, Rnf181, Rnf19a, Rpl10a, Rpl6, Rrp7a, RT1-DMb, S100a16, S100b, Sdhd, Sema6d, Sert1,
Slc19a1, Slc22a12, Slc25a10, Slc25a3, Slc25a33, Slc27a2, Slc2a2, Slc37a4, Slc38a2, Slc49a4, Slc4a4, Slc66a2, Slc7a7, Slc7a9, Slco1a1, Snw1, Snx3, Snx5, Spp2, Spred2, Spsb1, Sptbn1, Src, Srsf5, Ssr2,
Stard7, Stat3, Stmn1, Stmp1, Stradb, Suclg1, Sult1a1, Tacr1, Tagln, Tagln2, Timm23, Tmed10, Tmem222, Tmem252, Tmem39b, Tmlhe, Tnfrsf12a, Tns1, Tob2, Tpm4, Trak1, Trim28, Tsc22d1, Tsc22d3, Tsc22d4,
Tsku, Tuba1b, Tubb4b, Txnip, Uap1l1, Ube2b, Ubr4, UGT1A6, Use1, Uso1, Usp2, Vamp2, Vmp1, Vps51, Wbp2, Wdfy1, Zfp354a

Down-regulated or lower (308):
Slc44a4 Swi5 C5h1orf210 B3galnt1 Apoo Rps17 Rabl6 Fahd2a Slco1a8 LOC100910973 Tfrc Ctnnal1 LOC302085 Man2c1 Sparc Nr0b2 Rps8 Park7 Ndufb10 Rab29 Tmem256 Ankrd10 Wfdc2 Osgin1 Defb1
Atp5f1a Urod Rps3a Xpo7 Akr1a1 Slc22a18 Rbbp7 C13h1orf116 Trim35 Nudt16 Psmc1 Snrnp27 Ubl3 Cxcl12 Coprs Lamtor2 Dcn Slc22a1 Hk1 Cops6 Cyp2e1 Skap2 Ppif Tmem80 Ciao2a
Hspe1 Eif3h Eci3 Tspan3 Pole4 Mogs Adhfe1 Tacstd2 Mrfap1 Chchd3 LOC690109 Rpl23 Mavs Cmtr1 Khk Tgoln2 Pdcd6ip Fn3k Gsta2 Tff3 Ndufa5 Mrpl28 Fahd1 Atp5mc1 Camk2n1
Fbln5 Prdx1 Grpel1 Fundc1 Atp6v0b Ier2 Eef1b2 Psmc4 Gclc Wsb2 Snx2 Mcee Macrod1 Phpt1 Tpcn1 Igfbp5 Gsta3 Sostdc1 Cops4 Cyb5a Ankrd13c Haao Id3 Fst Hmgn3
Tmpo Aadat Apcs Vrk3 Psma4 Hbs1l Ostf1 Clpx PTHR1 Ppp1r1a Ivd RT1-Da Uqcrh Acat1 Ndufb5 Gchfr Ncbp1 Psmb3 Cox7b Lcp1 Pah Ccl2 Inmt Mccc1 Tcea3
Rpl12 Apoe Prss8 Mif Cndp1 Washc3 Hsd11b2 Gal Acy1 Map4k3 Crocc Espn Calml4 Baz1b Nipsnap1 Rps20 Cox7a2l Rpl29 Tmem183a Hprt1 Pccb Mecom Bnip3l Zfand6 Fxyd2
Sdhb Cdipt Nudt7 Ggh Rnaset2 Lamp1 Sod1 Rab11fip3 Anpep Nrep Cisd3 Nme2 Plpbp Slc3a2 G6pc1 Glyatl2 Dmac2 Bkgd Ndufv2 Acss2 Sat2 Stip1 Ola1 Ak3 Slc6a18
Cops2 Kifc1 Fam120a Amfr Arpc1a Acox1 Psmb7 Mrpl41 Pcca Fam98a Pfdn5 Tmem223 Fmc1 Tbca Snx6 Cog3 Zfp36l1 Iah1 Fbp1 Upb1 Fmo1 Lhpp Hmgb1 Vdac2 C13h1orf115
Erlin1 Bsg Ndufb8 Thnsl2 Glul S100a4 Junb Cwc27 Txn1 Psmc2 Mesd Lrp2 RGD1564906 Prph Psme1 Lamtor4 Decr1 Podxl Vdac3 Pts Chmp5 Scoc Mrpl16 Timm10 Slc25a52
Ran Ubr7 Bckdhb Mpc1 Cstb Rps15 Ybx1 Thap4 Nit2 Sh3tc2 Bola1 Ces1c Rps11 Rpl39 Oplah Npc2 Comtd1 Slc22a2 Tnfsf12 Acaa2 Luc7l2 Etfb Cd74 Slc7a12 Ccdc28a
Tpt1 Selenof Atp5mf Acaa1b Ints14 Cmbl Auh Tmem150a Prkd3 Snn Slc25a30 Arcn1 Arpin Mgat3 Adam15 Septin4 Eef2 Thada Kctd6 Ehd1 Fh Psmd13 Taldo1 Mrps25 Ldhb
Ccdc126 Rnf7 Acot13 Ezr Comt Papss1 Aldh6a1 Marcks Fuom Kank1 Hnrnpm Ndufaf8 Fos Tcp1 Nudt4 Krt7 Rida Cx3cl1 Pacc1 Rbis Marchf6 Esd Mfn2 Rps6 Cdhr5
Slc40a1 Echdc2 Rreb1 Cxxc5 Acadm Nid2 G0s2 St3gal6

Gene list: Irinotecan-5 mg/kg in Saline-Rat-Kidney-3d
